Organism: Homo sapiens
Source: Harmonizome dataset LINCS L1000 CMAP CRISPR Knockout Consensus Signatures
Set type: gene perturbation
Association: gene-gene associations by differential expression of gene A following perturbation of gene B
Measurement: gene expression by L1000 assay

Increased expression (249):
CDC20, FIS1, TFF1, MOXD1, TGM2, USP7, GNAS, NUSAP1, SFRP1, SPRED2, BCHE, CES1, RRS1, PTCH1, SPON2, SFTPA2, COL6A1, ANXA6, ENPP2, RBPJ, GSTA4, MYBL1, MAGEA3, PAGE4, PRKCA,
SOX11, EEF1A2, ALDH1A2, CDH3, AMACR, RAMP1, XPO7, EMP2, SCD, COL6A2, FADS1, ZCCHC24, NELL1, DACH1, SNX7, SERPINB6, EPHB2, FXYD6, C1R, PPARG, C14orf132, PLCB4, CAV1, TNC, ENO2,
GREB1, PLN, DEGS1, TYMS, PALLD, KIAA0232, PCCA, MAGEA12, SEMA3C, F13A1, TUBB2A, KIF20A, TPX2, TARP, THBS4, SYT17, FNBP1, CD8A, S100A10, SLIT2, CSF1R, MSX1, RAPSN, CST1, LPCAT1,
DES, NKG7, SETBP1, ECI2, PRKDC, PLAT, SYNGR3, LGR5, NCAPD3, CENPF, EPS8, TBL1X, TFF3, SFTPB, G0S2, HLA-DQA1, SORBS1, PTN, FERMT1, MELK, BEX1, ELP5, IL27RA, SUZ12, NDN,
TIMM17B, TMEM176B, ZBTB38, CLEC11A, LTBP1, UBE2S, PTGIS, MGP, TATDN2, FHOD3, FMOD, KCNN2, MYRIP, PRRX1, CHRDL1, ANXA5, GPR161, CDC14B, ANKRD10, SLC3A1, CDC42EP3, HSD11B1, IL13RA2, NEDD9, CHP1,
NLGN4X, TTN, SFTPD, TMEM255A, FUS, HMGB3, RNF144A, ROBO1, ISLR, NID1, AXL, SPARC, NCOA2, ZDHHC11, RPS6KA1, GLOD4, TNS1, CRISPLD2, CD200, ENPEP, HMGCS1, COL4A3, SUCLG2, IGFBP5, TBC1D16,
ITGA6, ACTG2, NES, LRP4, SFTPC, PRC1, CFI, RACGAP1, PSIP1, RETREG1, ATP2B4, RDH11, COTL1, PCDH17, RAD23B, RNF167, PNPLA3, IMPA2, SH3BGRL3, ADAT1, SEMA4C, SEMA4D, ADO, IDE, ACOT7,
ACTN2, CPD, TWSG1, ALDH2, P4HB, BMPR1A, ADCY3, NETO2, ICMT, BRCA1, TIMP3, DCAF6, LAMC1, GPD1L, F12, SERPINF1, DLGAP5, OGN, AGR2, FBLN1, LOC730101, NBEAL2, MLH1, CSRP3, NCOR2,
NKX2-2, HMMR, NR2F2, ATXN1, RRM2, FAR2, A2M, FAM13A, NR3C1, SULT1E1, SRSF1, SQLE, GALNT11, STON1, CDC25B, LRIG1, SOHLH2, TUBB2B, ADH1B, C1QTNF3, ST3GAL6, ZW10, HOXC6, GATM, FCER2,
CHST11, ARHGAP6, AOC3, PBX1, HLA-DPA1, GSPT2, GPSM2, ACOX2, MPRIP, GEM, SNRPA, PKN1, SYNE2, PTGER3, PKIA, KANK2, RLN1, ACTA1, EEF1D, GLB1L2, CHTOP, SATB1, ADGRG2, SVIL

Decreased expression (249):
SSBP2, HS2ST1, MAP7, H1-2, S100A9, ADM, H2AC6, TM4SF1, KLK10, WDR7, S100A8, KRT14, SCGB1D2, ST6GALNAC5, H2BC5, VTCN1, SAT1, VNN1, CLU, CA2, SCGB2A2, SOX9, GJA1, IGLL1, LCN2,
KRT23, HK2, AKR1C3, BTK, ZNF91, CLEC2B, MZB1, HDAC9, TCL1A, SERPINB2, IKBKE, BMP4, SLPI, ABLIM1, CRABP2, CRYAB, KLK11, CHAC1, ATF3, FTH1, RGS4, CXCL10, CD36, GALC, ANXA1,
PITX3, TFRC, CHST15, LHFPL2, PROM1, CDKN1A, EVI2A, CLDN10, PLK2, LY96, IL1RN, PRG2, CPB1, TENT5A, KRT16, CYB5R1, SCGB2A1, BEX4, CCL20, IRF7, H2BC12, IFI6, MT1X, MT1E, DNAJA3,
MRPL13, JUP, MT1G, TPM4, KRT6A, ENC1, ALOX5, ARMCX3, LOX, NRCAM, CYTL1, ADAMDEC1, TUBA4A, KRT17, EPB41L4B, IFI44, CA12, MALL, ICAM2, CD52, ZBED2, EAF2, VAMP1, LGALS3, TMEM126B,
MAL, REEP5, SLC38A2, SST, SUSD4, SLC15A2, STAB1, MT1F, APOBEC3A, HBD, CYBB, GLRX2, SUPV3L1, BANK1, NT5E, NPEPL1, ARHGEF28, CRISP3, IFI27, AKR1B1, MT1HL1, OAS2, ITM2A, DSG3, CLCA4,
KCTD12, S100A12, CD55, SLC1A3, OAT, KLK7, CPE, SKAP2, ISG20, PI3, TAGLN, BIK, LGALS2, GABRE, ABHD3, CD79B, NQO1, MYB, CXCL11, HHEX, MAP1LC3B, LRP2, PPP1R3C, CTNND1, ARMCX2,
CXCL8, PRSS21, OASL, KAZN, TICAM1, CXCL2, POU2AF1, WDR41, ERG, CCN2, CSTA, CA4, STX7, NDUFB5, TNFSF10, ASNS, TRIM29, GAS1, CCL8, EHD2, QDPR, RND3, CXCL14, TSPO, ERAP1,
PLEKHM1, COMT, NCDN, PEG3, PLAAT4, RELN, TIMM22, TRIM22, CD59, UBE2L6, KRT6B, KYNU, S100A14, ATP6V1D, MT1H, IFIT3, MCUR1, TDO2, APOC1, HSPA1A, CERT1, ZNF395, EIF5A, SH3GLB1, PMP22,
PFKFB3, H2BC9, CD72, HOXD1, MICAL2, CFB, TMEM243, MRC2, CTSD, P2RX5, KRT15, GALNT1, GNG5, SP100, GABRP, KRT7, EHF, ARHGEF2, IRAK3, PEG10, VSNL1, FGF1, ATP6V1A, GSTM3, CCNE1,
CD27, KRT13, NAT1, GCH1, LXN, LPAR6, MT1M, FST, NTRK2, TPD52L1, TYMP, CASP10, CHI3L1, RTP4, WSB1, ADARB1, ZC3H12A, CLDN3, CD22, DNAJC12, SNAP25, ACSL4, TTLL12, SGK1

Gene list: NLN
neurolysin (metallopeptidase M3 family). This gene encodes a member of the metallopeptidase M3 protein family that cleaves neurotensin at the Pro10-Tyr11 bond, leading to the formation of neurotensin(1-10) and neurotensin(11-13). The encoded protein is likely involved in the termination of the neurotensinergic signal in the central nervous system and in the gastrointestinal tract.[provided by RefSeq, Jun 2010] (NCBI Entrez Gene Database, 57486)
Link: https://ncbi.nlm.nih.gov/gene/57486
